Organism: Homo sapiens
Source: Enrichr library LINCS L1000 Chem Pert
Set type: genes differentially expressed after treatment with a drug or compound
Resource: https://clue.io/

Up-regulated or higher (24):
- ADH5 (alcohol dehydrogenase 5 (class III), chi polypeptide)
- AMHR2 (anti-Mullerian hormone receptor type 2)
- AOX1 (aldehyde oxidase 1)
- AP1S1 (adaptor related protein complex 1 subunit sigma 1)
- CETN1 (centrin 1)
- CPNE6 (copine 6)
- CYP1A2 (cytochrome P450 family 1 subfamily A member 2)
- DNAJB2 (DnaJ heat shock protein family (Hsp40) member B2)
- ETHE1 (ETHE1 persulfide dioxygenase)
- FMO5 (flavin containing dimethylaniline monoxygenase 5)
- GRIN1 (glutamate ionotropic receptor NMDA type subunit 1)
- GRK6 (G protein-coupled receptor kinase 6)
- IFNA14 (interferon alpha 14)
- IL27RA (interleukin 27 receptor subunit alpha)
- INO80B (INO80 complex subunit B)
- LOC100170939
- PPP1R14B (protein phosphatase 1 regulatory inhibitor subunit 14B)
- RPAP1 (RNA polymerase II associated protein 1)
- SLC25A46 (solute carrier family 25 member 46)
- SRCAP (Snf2 related CREBBP activator protein)
- VHL (von Hippel-Lindau tumor suppressor)
- XK (X-linked Kx blood group antigen, Kell and VPS13A binding protein)
- ZNF821 (zinc finger protein 821)
- ZNF83 (zinc finger protein 83)

Down-regulated or lower (47):
CLTA, CPNE3, TIMM17B, NUSAP1, RFC2, ATP6V1D, ARHGEF40, DAXX, ESS2, HADHA, CA12, HROB, CIZ1, ASB1, APMAP, HLF, AMZ2, ABHD2, GFI1B, BATF, EXOSC4, BTC, ARHGAP28, KLF3-AS1, RETREG2,
EP400, KXD1, ME2, CCL18, STAT5B, AAK1, DOCK6, FERMT2, CCL8, CHIC2, ANKRD36BP2, ABL1, CD84, CD86, RTL10, OXCT1, CADM4, NAXD, HLTF, BLZF1, RPN1, CDKL5

Gene list: CPC005 MCF7 24H-purvalanol a-10.0
